Organism: Mus musculus
Source: Enrichr library RNAseq Automatic GEO Signatures Mouse
Set type: genes differentially expressed between conditions of a GEO RNA-seq study

Up-regulated or higher (250):
Vgll4, Apmap, Bmp3, Slc39a9, Six6, Ppm1l, Mtss2, Mro, Ptpra, Cntnap1, Naaa, Farp1, Lurap1, Itih3, Ptgs1, Prex1, Yipf6, Slc25a23, Hid1, Manea, Ermard, Tgoln1, Slc33a1, Pigq, Spon2,
Plat, Rnf144b, Mfsd1, Gpm6b, Kbtbd11, Col11a1, Nlgn3, Dock10, Mansc1, Ntng2, Grin3a, Prrt1, Golm2, Slc35d1, Dbpht2, Ckb, Bcan, Nacc2, Cul9, Slc25a18, Acot1, Rsad1, Washc4, Per2, Slc26a6,
Tm9sf3, Rftn2, Sox6, Ncan, Nim1k, Ptdss1, AU040320, Yipf2, Sirpa, Xylt1, Gng7, Crppa, Entpd5, Omg, Shh, Ddo, Gna12, Pcdhga11, Isg20, Extl2, Metrn, Abca3, Ccdc74a, Lrp1b, Ppp2r2b,
Prkg1, Cmtm6, Hlf, Tpp1, Abcd3, Slit2, Myh14, Pde9a, Naaladl2, Ca8, Mocs2, Tmem150a, Ssbp4, Abca2, Sel1l3, Klhl32, Tmed10, Pcdhgb8, Tapbp, Mgll, Slc6a9, Tmem260, Nhsl2, Fgd3, Fam120c,
Pcdhgc3, Kcnip3, Gask1a, Cers1, Rigi, Pfkfb2, Pex3, Trim17, Kank1, Pcdh7, Slc25a44, Arhgef9, Csnk2b, Kif1a, Sox8, Csf2ra, Cln5, Lrrn2, Antkmt, Golim4, Smim45, Pcdhgb2, Mmd2, Xlr3b, Gnptg,
Hps5, Ints6l, Ap3m2, Foxa1, Foxj1, Sel1l, Haghl, Npc1, Arhgef26, Tmem255b, Galc, Spata6l, Rasa3, Wnk4, Ammecr1l, Ifi44, T, Zfc3h1, Pag1, St3gal6, Tspan12, Slc9d1, Cacna1h, Clcn3, Slc26a1,
Pea15a, Krt19, Atp7b, Idua, Eeig1, Arx, Ehd3, Tab2, Mims2, Ddr1, Galnt10, Bpgm, Rab36, Arsg, Nkx2-4, Shc3, Sash1, Erap1, Prnp, Cd109, Uhmk1, Bmp1, Man2b2, Gm973, Tmod2,
Man1c1, Lrrc4, Extl3, Snx25, Hspa13, Agrn, Gdf11, Slc39a12, Fgfrl1, Spon1, Ganc, Dhx32, Galnt16, P2rx6, Mtmr10, Arhgef28, Adgrb2, Agbl3, Ca3, Gpcpd1, Olig2, Rab6a, Gpr37, Papln, Ttyh1,
Slc15a5, Kcnj10, Clxn, Ctxn1, Fuca2, Dbi, Appl2, Scrn1, Tmod3, Evi5, Lysmd2, Ssc5d, Sulf2, Hcrtr1, Gm21092, Vtn, Paqr7, Ninj1, Il18, Prelp, Timp4, Slitrk2, Pcnx4, Mfge8, Ptprz1,
Pde1a, Lcat, Cspg5, Fgfr3, Nkx6-2, Catspere2, Rab38, Tmem245, Abcd1, Adgrg6, Rnf182, Rnf141, Aplp2, Itm2c, Gna13, Ralgapa2, Cpeb1, Asrgl1, Izumo4, Ttc6, Hey1, Rtl5, Glis3, Dnajb13, Mad2l2

Down-regulated or lower (250):
Cct4 Scrt2 Cited2 Cdh9 Cntn2 Ina Crabp1 Rai14 Bin2 Meox1 Gm9843 Jade1 Eif4ebp1 Matcap1 Calb2 Ebf3 Rpl4 Spn Fgfbp1 Vax2 Bhlhe23 Ubtd2 Fam133b Cntn5 Deptor
Pla2g10 Uncx Prdm12 Zswim4 Hsf2 Jag2 Hnrnph3 Trip10 Onecut1 Acsl1 Scrt1 Gli2 Pnma5 Commd1 Mov10l1 Nlrp4a Mgat4c Irx5 Rlim Mlxipl Eef1akmt2 Clvs2 Rpl8 Chrac1 H2-M5
Boc Tfap2b Gm12191 Asb16 Dkc1 Zfp622 Eif4ebp2 Atg101 Cyp26b1 Tomm20 Pir Alg10 Synj2bp Vash2 Rps23 Atf1 Dnajb6 Mab21l1 Mageb16 Zfp41 Marchf11 Cblb Rbfox1 AI467606 Csde1
Dmtn Prdm8 G3bp2 Samm50 Macroh2a2 Tlx3 Bid Rrn3 Slc12a8 Tnfrsf1b Clec1a Ccdc6 Supv3l1 Prdm13 Mgat5b Nhlh1 Sfrp2 Nefl Apobec3 Lzts1 Rinl Top1mt Def6 Ror1 Ash2l
Pgm2l1 Rps12-ps3 Tars1 Thsd7b Rtraf Tgif1 Bcat1 Sult4a1 Tubb3 Notum Carm1 Prss16 Ctxn3 C1ql4 Pax7 Msx3 Fblim1 Osm Irx3 Twf2 Cnr1 Hprt1 Meioc Ube2d1 Tfam
Slco5a1 Cbx7 Dnajc21 Amhr2 Prps1 Gm16216 Morc3 Rbfox2 Sh3bp2 Acly St13 Chchd10 Filip1 Cd37 Stmn2 Amer1 Enox1 Ptbp2 Rps4l Usp28 Bex1 Herc4 Meis1 Atxn7l3 1810030O07Rik
Grem2 L2hgdh Prcd Slc30a3 Phf11d Mcat Reep6 Atg9b Nrgn Rps23-ps1 Psmd8 Ikzf1 Dach1 Sirt1 Gtf3c4 Slc5a7 Klhl35 Cartpt Arhgap30 Robo3 Lrrc2 Asf1a Acot9 Tex19.1 Ccdc138
Prdm5 Fem1c F930015N05Rik Hs3st3a1 Hs3st3b1 Psma8 Kcnk9 Adgrd1 Eif4e2 Sox11 Metap1 Ebf1 Rnf187 Mtmr12 Itgb7 Usp26 Sp8 Cdh7 Nhlh2 Nipsnap1 Psme4 Drosha Trap1a Gga1 Sephs2
Chrna3 Reps1 Gm11427 Dcaf4 Rps20 Syce1 Cdc5l Cyp2b23 Ebf2 Rps6ka1 Skor1 Pbx3 Nradd Drgx Pax5 Hormad2 Ngrn Snapc3 Trp53i11 Lhx9 Pou4f2 Pax3 Polr2c Pmfbp1 Emilin2
Tlx1 Glra1 Rpap3 Hsf2bp Pou3f4 Sst Fut4 Rnf17 Csrp2 Phox2b Cdk5r2 Sfr1 Fgf17 Yy1 Ccdc50 Cep120 Vbp1 Slc1a5 Spopl Prmt8 Ooep Ndst3 Cbfa2t2 Efhc2 Pax6

Gene set: Uc San Diego Friedmann GSE42662 1
Study: GSE42662
